Organism: Homo sapiens
Source: Harmonizome dataset LINCS L1000 CMAP Signatures of Differentially Expressed Genes for Small Molecules
Set type: small molecule perturbation
Association: gene-small molecule associations by differential expression of gene following small molecule perturbation
Measurement: gene expression by L1000 assay

Increased expression (93):
1060P11.3, ADD3, AHCYL1, ALDH1A3, ALDH5A1, AMFR, ASPN, BAG1, C1QTNF3, CAVIN2, CCN1, CCN2, CHST1, CILP, CKB, COL5A2, COTL1, CPD, CPM, CXADR, DBN1, DEGS1, DUSP1, ECM1, EMP1,
EPHX1, EREG, ESR2, EXPH5, F2R, FAM3C, FHL1, FN1, FOSB, GABARAPL1, GALNT12, GNB5, GNS, GPM6A, GPNMB, GPX1, GSTM3, HLA-DQA1, HOMER2, HSD11B1, IGF2BP3, IGFBP7, LRBA, MAOA, MEIS2,
METRN, MMP7, MT1E, MT1F, MT1H, MT1M, MT1X, NELL2, NFE2L3, NR4A2, NRGN, OPHN1, PDE8B, PLS3, PLXNB1, PRKACB, PRKAR2B, PSPH, RAB2A, REEP1, RGS5, RPS4Y1, RSAD2, SCARB1, SCD5,
SCG2, SEL1L3, SEPTIN6, SERPING1, SFRP1, SLC5A6, SORBS1, SORBS2, SORD, STC1, SYBU, TBC1D9B, TGFA, TGFBR2, TNIK, TSPAN4, WASF3, ZMYM2

Decreased expression (78):
- IMP3 (IMP U3 small nucleolar ribonucleoprotein 3)
- ARMCX6 (armadillo repeat containing X-linked 6)
- TSPYL5 (TSPY like 5)
- PIGC (phosphatidylinositol glycan anchor biosynthesis class C)
- IVNS1ABP (influenza virus NS1A binding protein)
- CCNB2 (cyclin B2)
- HMGB2 (high mobility group box 2)
- CA12 (carbonic anhydrase 12)
- RPL36AL (ribosomal protein L36a like)
- AKR1C1 (aldo-keto reductase family 1 member C1)
- CHORDC1 (cysteine and histidine rich domain containing 1)
- LTF (lactotransferrin)
- DNAJB1 (DnaJ heat shock protein family (Hsp40) member B1)
- PLCXD1 (phosphatidylinositol specific phospholipase C X domain containing 1)
- XBP1 (X-box binding protein 1)
- TXLNA (taxilin alpha)
- SERPINB5 (serpin family B member 5)
- SNX5 (sorting nexin 5)
- CEBPA (CCAAT enhancer binding protein alpha)
- VCAM1 (vascular cell adhesion molecule 1)
- HSPA2 (heat shock protein family A (Hsp70) member 2)
- CDC20 (cell division cycle 20)
- RAN (RAN, member RAS oncogene family)
- IER5 (immediate early response 5)
- OLFM1 (olfactomedin 1)
- RNPS1 (RNA binding protein with serine rich domain 1)
- CKS2 (CDC28 protein kinase regulatory subunit 2)
- KRT15 (keratin 15)
- KRT19 (keratin 19)
- CALML3 (calmodulin like 3)
- C2CD5 (C2 calcium dependent domain containing 5)
- CDKN1B (cyclin dependent kinase inhibitor 1B)
- ATMIN (ATM interactor)
- EIF5 (eukaryotic translation initiation factor 5)
- TIMM9 (translocase of inner mitochondrial membrane 9)
- TP63 (tumor protein p63)
- KLF10 (KLF transcription factor 10)
- HSPA1A (heat shock protein family A (Hsp70) member 1A)
- JMJD6 (jumonji domain containing 6, arginine demethylase and lysine hydroxylase)
- TSKU (tsukushi, small leucine rich proteoglycan)
- PRP4K (pre-mRNA processing factor kinase PRP4K)
- BAMBI (BMP and activin membrane bound inhibitor)
- IGF1R (insulin like growth factor 1 receptor)
- USP7 (ubiquitin specific peptidase 7)
- TACSTD2 (tumor associated calcium signal transducer 2)
- HPGD (15-hydroxyprostaglandin dehydrogenase)
- H2BC8 (H2B clustered histone 8)
- METTL18 (methyltransferase 18, RPL3 N3(tau)-histidine)
- MARCKS (myristoylated alanine rich protein kinase C substrate)
- MREG (melanoregulin)
- GLUL (glutamate-ammonia ligase)
- ABCF3 (ATP binding cassette subfamily F member 3)
- RYBP (RING1 and YY1 binding protein)
- ZIC1 (Zic family zinc finger 1)
- PDLIM1 (PDZ and LIM domain 1)
- NUP62 (nucleoporin 62)
- DLK1 (delta like non-canonical Notch ligand 1)
- SFN (stratifin)
- GATA3 (GATA binding protein 3)
- GCH1 (GTP cyclohydrolase 1)
- GLOD4 (glyoxalase domain containing 4)
- TBP (TATA-box binding protein)
- CDK1 (cyclin dependent kinase 1)
- VGLL4 (vestigial like family member 4)
- RAE1 (ribonucleic acid export 1)
- CX3CR1 (C-X3-C motif chemokine receptor 1)
- KRT17 (keratin 17)
- H2AX (H2A.X variant histone)
- HSPA8 (heat shock protein family A (Hsp70) member 8)
- FCGBP (Fc gamma binding protein)
- KRT14 (keratin 14)
- USP22 (ubiquitin specific peptidase 22)
- NOP56 (NOP56 ribonucleoprotein)
- UBE2C (ubiquitin conjugating enzyme E2 C)
- POLE2 (DNA polymerase epsilon 2, accessory subunit)
- GLS (glutaminase)
- BAG3 (BAG cochaperone 3)
- PCNA (proliferating cell nuclear antigen)

Gene list: BRD-K50000283_PHA-767491_MCF7_24_h_10_um
